# HYPOCHLOROUS ACID 24341 mouse GSE15457 sample 3380

Organism: Mus musculus
Source: Enrichr library Drug Perturbations from GEO
Set type: genes differentially expressed after treatment with a drug or compound
Resource: http://www.ncbi.nlm.nih.gov/geo/

Up-regulated or higher (353):
Clec4a3, Snx9, Mmd, Ltb, G530011O06Rik, Mcm4, Rnf149, Igf1, Clec4e, Qrsl1, Serpinb12, Csgalnact2, Cd300ld, Slc4a2, Clec4n, Selenbp1, Gsr, Cd300lb, Serpine1, Cacng8, Bag2, Rapgef2, Ogt, Slc2a6, Mis18a,
Sfpq, Rbm45, Filip1l, Serpinb6a, Bbs12, Shld1, Polr2k, 2310075K07Rik, A430093F15Rik, Dolk, Mat2a, Rmnd5b, 2210406H18Rik, H3c14, Atpaf2, A130040M12Rik, Pex39, 5031439G07Rik, Gpr183, Tlcd3a, Slc7a11, Apbb3, Rnf113a2, Tnfrsf23, Dok2,
Gm14288, G6pdx, Nptn, Tfb2m, Ahnak, Slc16a12, Pgd, Pram1, Fes, Ptpmt1, Tmem42, Gpr84, Lypla2, Gsdme, Bnip3, D16Ertd780e, Cd74, AB124611, Pycr1, Nfkbie, Hmgcs1, Slc15a3, Fnbp1l, Tom1, Vim,
Pspc1, Grcc10, 1200015M12Rik, Gm13430, Inf2, Cx3cr1, Elp5, Adck5, Acod1, Alyref2, Fgd2, Nlrp3, Tfeb, Lpar6, Chsy1, Trim47, Ovca2, Pira1, Cndp2, Sephs2, Npm1, Mcemp1, D430020J02Rik, Srsf2, Igip,
Amd1, D530037H12Rik, Tefm, Zfp362, Apobr, Cpt1a, Srp68, Igsf6, Tmed10, Gclm, AW555355, Zfc3h1, Dctd, Csde1, 1700052K11Rik, AI506816, Hnrnph1, Fcna, Pwwp3a, Cadps, Fam167b, Oaz1-ps, Acap3, Ncln, Dgkg,
Cat, Rnaseh2b, Sirpa, Tmem70, Lrfn4, D4Ertd298e, Anxa9, Zbtb11os1, Tal1, Traf1, Gclc, Vmp1, Appl2, Abcc3, Bin3, Cyb5a, Pcdh7, Gm17586, Lipa, Zranb2, Fkbp1b, Smim13, Tex30, Degs1, Ap4s1,
Slc33a1, Fgr, Tnfaip8, Dusp6, Ttc13, Lpl, Srrt, 2410022M11Rik, Rab5c, Fgf11, Zeb2, Clec7a, Pirb, 3930401B19Rik, Cd300a, P2ry6, Smim8, Syne3, Lsp1, Ap5b1, Tmem176a, Gm19579, Rnft1, Procr, Rab10,
Nfkbia, Rab26os, Tmem51, Caap1, St3gal5, Antxr2, Serp1, Tstd2, Abitram, Ccdc116, Cers5, Ca2, 9530053H05Rik, Dmpk, Kctd12, Sorbs1, Hmox1, Gas7, Mir22hg, Sesn1, Slc40a1, Glipr1, Tlr2, Bloc1s5, Spata13,
Elk3, Zfp931, Abcc4, Psat1, Emilin2, Blvrb, Eea1, Icam1, Cldn11, Shtn1, Srsf3, Echdc1, Nipa2, Nqo1, Gsn, Spi1, Ank, Atraid, Tifab, Mfge8, Dctn2, Msr1, Cyth4, H2bc4, Ptgs1,
Lst1, Idh1, Ccne2, Mcfd2, Pgap4, Zfp217, Cep78, LOC102635290, Snord47, Lsm8, Ydjc, Gtf2e1, Trpv2, Nfam1, Neat1, Cass4, H2ax, Lbr, Fkbpl, Mgat2, Niban1, LOC100047604, Me1, Agpat2, Samd1,
Tnfaip2, Sdhaf1, Clint1, Gng10, Itpr3, Rap1a, Ptgir, Evi2b, Prelid3b, 2510009E07Rik, Tomm5, Tmcc2, S100a11, Ranbp3l, Gm8203, Tceanc, Clec5a, Ppm1g, Ccnb2, Slc43a2, Mgst2, St8sia4, Zfp472, Heatr3, Hdac1,
Srxn1, Birc2, 9130004J05Rik, Gm6788, Creg1, Ugt1a10, Msh6, Cyba, 1300002E11Rik, Fpgt, Coq2, Colec12, Srm, Ikbke, Mlh1, Tlr13, Dkc1, Prr13, Il1rl1, Zbtb32, Rnaseh2a, Clec4d, Slc10a3, C130050O18Rik, Sar1b,
Hhex, Cirbp, LOC100044627, Rab32, Ddx17, Cebpa, Hoxa1, Pomk, Tmem176b, Sema4a, 9330151L19Rik, Bst1, Ampd3, Med22, Marveld1, Ptpn22, Slc11a1, Tm6sf1, Eif2b3, Srsf1, Rgs19, C5ar1, Mafb, Akr1b8, Fos,
Rnf128, Hspa1b, Orai3, Kdelr1, Myadm, Gstp1, Camkk2, Psmd6, Klf4, Pdk1, Rnaseh1, 2010109K09Rik, Rpa1, Vamp7, Map7d1, Fcrl1, Akap11, 2600001M11Rik, E430024C06RIK, Ikbkg, Prps1l3, Mcm2, BC005537, Zbtb45, Dna2,
Eid1, Vsir, Zfp862-ps

Down-regulated or lower (247):
1500032P08Rik, 1600012P17Rik, 1700003E16Rik, 2310007J06Rik, 2810408I11Rik, 3830408D07Rik, 4733401A01Rik, 4932433N03Rik, 5330406M23Rik, 5730458M16Rik, 9430034N14Rik, 9930017N22Rik, A130012E19Rik, A130078K24Rik, Ada, Adar, Adat2, Ago2, AI428301, AI464196, AI607873, AI845619, Aldh18a1, Angptl6, Ap2a1,
Apol9b, Arhgef39, Arl5b, Atf3, Atxn2l, B230334L07Rik, Bbs5, BC027231, Bcar3, Bcl2l11, Bhlhe40, Bst2, C1ra, C430003N24Rik, Cars1, Ccdc117, Ccdc181, Ccl3, Ccl4, Ccl5, Ccnk, Ccnl1, Cd200r1, Cd83, Cep120,
Cep43, Cfap20, Cfap36, Chchd10, Cmpk2, Cnnm2, Cry2, Csprs, Csrnp1, Cst7, Cth, D430033H22Rik, D930017J03Rik, Dalrd3, Dbp, Ddias, Dguok, Dhx58, Diaph2, Diaph3, Dpp7, Dusp5, Egr1, Egr2, Eif1b,
Eif2ak2, Eno2, Epha2, Errfi1, Fabp5, Fdxr, Fem1c, Flcn, Fnip1, Focad, Fosb, Gbp10, Gbp6, Gdpd1, Gga2, Gm19710, GM19858, Gm2590, Gm7334, Got1, Gpnmb, Gpsm1, Gpsm2, Gpt2, Gt(ROSA)26Sor,
Gvin1, Gyg1, H2-M3, H2-T24, Helz2, Herc6, Hmmr, Hoxc13, Hpgds, Hspa4l, Hyal1, Iars1, Id2, Ifi202b, Ifi203, Ifi44, Ifi44l, Ifih1, Ifit2, Ifit3, Ift56, Ift88, Insl6, Irf7, Isg15,
Isg20, Kdm4c, Klf11, Klf2, Klhl24, Klra18, Kpna4, Laptm4b, Lcorl, Lgals9, LOC100047957, LOC100503146, LOC100503923, LOC100504128, Ly96, Lysmd3, Maff, Mafk, Map3k8, Mars1, Mcoln2, Mdrl, Mir155, Mnd1, Mthfd2,
Mx1, Mx2, Myo1d, NAT6, Ndel1, Ndufaf6, Nectin2, Nfe2l1, Npl, Nr1d1, Nr4a1, Oas1a, Oas3, Oasl2, Id3, Osm, Ovgp1, Paox, Pcgf1, Pck2, Pdcd2l, Pdia4, Per1, Pfkm, Pgm1,
Phlda1, Pik3ip1, Pim2, Pkn1, Plau, Plec, Plk2, Pmvk, Poc1b, Pros1, Prr11, Prrg4, Psrc1, Pmp22, Rab33b, Rasgef1b, Rbm15, Rbm48, Rel, Rgl3, Rgs1, Rgs2, Rhob, Rhod, Rsad2,
Saa3, Sat1, Serpinb6b, Sesn2, Sap130, Siah2, Ska3, Slc1a4, Slc6a8, Slc7a5, Slfn3, Slpi, Snrnp48, Snx30, Sp100, Spdl1, Spem1, Stac2, Stat1, Stk40, Stxbp1, Tafa2, Tbc1d31, Tdp1, Tent5a,
Tiparp, Tmem218, Topors, Tor3a, Trib3, Trim13, Trim30a, Triobp, Trp53inp1, Tsc22d3, Tubb2b, Usp18, Usp2, Vegfb, Yars1, Yod1, Zbp1, Zbtb43, Zfand2a, Zfp382, Zfp954, Zfp960

Study: GSE15457
